Organism: Homo sapiens
Source: Enrichr library LINCS L1000 Chem Pert
Set type: genes differentially expressed after treatment with a drug or compound
Resource: https://clue.io/

Up-regulated or higher (74):
- ACSM3 (acyl-CoA synthetase medium chain family member 3)
- AKR1C2 (aldo-keto reductase family 1 member C2)
- ANKRD36B (ankyrin repeat domain 36B)
- AOC1 (amine oxidase copper containing 1)
- ATRX (ATRX chromatin remodeler)
- BHLHE41 (basic helix-loop-helix family member e41)
- CCNL2 (cyclin L2)
- CD44 (CD44 molecule (IN blood group))
- CD74 (CD74 molecule)
- CFB (complement factor B)
- COG7 (component of oligomeric golgi complex 7)
- CST3 (cystatin C)
- CTNND1 (catenin delta 1)
- CTSB (cathepsin B)
- CTSH (cathepsin H)
- DAPK1 (death associated protein kinase 1)
- DEPP1 (DEPP autophagy regulator 1)
- DST (dystonin)
- ENO2 (enolase 2)
- ERBB3 (erb-b2 receptor tyrosine kinase 3)
- F13A1 (coagulation factor XIII A chain)
- FOLH1 (folate hydrolase 1)
- GATA2 (GATA binding protein 2)
- GLS (glutaminase)
- GOLGA8A (golgin A8 family member A)
- GOLGA8B (golgin A8 family member B)
- GOLGA8H (golgin A8 family member H)
- GSN (gelsolin)
- HLA-DPA1 (major histocompatibility complex, class II, DP alpha 1)
- HLA-DRA (major histocompatibility complex, class II, DR alpha)
- HLA-DRB1 (major histocompatibility complex, class II, DR beta 1)
- HOOK2 (hook microtubule tethering protein 2)
- IDS (iduronate 2-sulfatase)
- IFI27 (interferon alpha inducible protein 27)
- IGHM (immunoglobulin heavy constant mu)
- ITGB4 (integrin subunit beta 4)
- JUP (junction plakoglobin)
- KRT23 (keratin 23)
- LGR5 (leucine rich repeat containing G protein-coupled receptor 5)
- LOC399491
- MINDY1 (MINDY lysine 48 deubiquitinase 1)
- MTMR11 (myotubularin related protein 11)
- NEAT1 (nuclear paraspeckle assembly transcript 1)
- NPIPA1 (nuclear pore complex interacting protein family member A1)
- PCK1 (phosphoenolpyruvate carboxykinase 1)
- PEG3 (paternally expressed 3)
- PILRB (paired immunoglobin like type 2 receptor beta)
- PKD1P1 (polycystin 1, transient receptor potential channel interacting pseudogene 1)
- PLA2G2A (phospholipase A2 group IIA)
- PLCB4 (phospholipase C beta 4)
- PNMA2 (PNMA family member 2)
- QPCT (glutaminyl-peptide cyclotransferase)
- RALGDS (ral guanine nucleotide dissociation stimulator)
- RAP1GAP (RAP1 GTPase activating protein)
- RHOV (ras homolog family member V)
- RSRP1 (arginine and serine rich protein 1)
- SAT1 (spermidine/spermine N1-acetyltransferase 1)
- SEMA3C (semaphorin 3C)
- SH3YL1 (SH3 and SYLF domain containing 1)
- SIDT2 (SID1 transmembrane family member 2)
- SLC11A2 (solute carrier family 11 member 2)
- SLC26A2 (solute carrier family 26 member 2)
- SLC4A4 (solute carrier family 4 member 4)
- SOX9 (SRY-box transcription factor 9)
- SPATA20 (spermatogenesis associated 20)
- STXBP2 (syntaxin binding protein 2)
- TARBP1 (tRNA guanosine 2 -O-methyltransferase TARBP1)
- TCTA (T cell leukemia translocation altered)
- TMC5 (transmembrane channel like 5)
- TNFSF10 (TNF superfamily member 10)
- TPP1 (tripeptidyl peptidase 1)
- TSPAN8 (tetraspanin 8)
- VAT1 (vesicle amine transport 1)
- VDAC1 (voltage dependent anion channel 1)

Down-regulated or lower (27):
CSTA, GINS2, LSM1, LOC100505650, MAL, CSRP2, EBP, PSPH, IL1R2, BIRC5, PLK1, CCNA2, ID1, CKS2, AURKA, FOSL1, PPIF, WNT5A, NR2F6, NPY1R, PHLDA1, FST, CHN1, PTPRK, POLR3K,
EXOSC4, VCAN

Gene set: LJP006 HT29 24H-GSK-1059615-10
